BRD-K77681376_2-morpholino-N-((4-nitro-1H-benzo[d]imidazol-2-yl)methyl)-9-(thiophen-3-yl)-9H-purin-6-amine_A549_6.0_h_10.0_um
Homo sapiens, Harmonizome dataset LINCS L1000 CMAP Signatures of Differentially Expressed Genes for Small Molecules

Set type: small molecule perturbation
Association: gene-small molecule associations by differential expression of gene following small molecule perturbation
Measurement: gene expression by L1000 assay

Increased expression (114):
- NMU (neuromedin U)
- DEPP1 (DEPP autophagy regulator 1)
- FAR2 (fatty acyl-CoA reductase 2)
- ITM2C (integral membrane protein 2C)
- MAOB (monoamine oxidase B)
- AEBP1 (AE binding protein 1)
- TMEM176A (transmembrane protein 176A)
- PTTG1IP (PTTG1 interacting protein)
- SCN3A (sodium voltage-gated channel alpha subunit 3)
- COL1A2 (collagen type I alpha 2 chain)
- CFB (complement factor B)
- GUCY1A1 (guanylate cyclase 1 soluble subunit alpha 1)
- FOS (Fos proto-oncogene, AP-1 transcription factor subunit)
- EGR1 (early growth response 1)
- KCNS3 (potassium voltage-gated channel modifier subfamily S member 3)
- ASPN (asporin)
- EGFL6 (EGF like domain multiple 6)
- IL1R1 (interleukin 1 receptor type 1)
- ITM2A (integral membrane protein 2A)
- RAPGEF5 (Rap guanine nucleotide exchange factor 5)
- VTCN1 (V-set domain containing T cell activation inhibitor 1)
- DPP4 (dipeptidyl peptidase 4)
- GAS6 (growth arrest specific 6)
- INHBA (inhibin subunit beta A)
- COLEC12 (collectin subfamily member 12)
- JCAD (junctional cadherin 5 associated)
- MT1F (metallothionein 1F)
- HLA-DQA1 (major histocompatibility complex, class II, DQ alpha 1)
- COL3A1 (collagen type III alpha 1 chain)
- AQP1 (aquaporin 1 (Colton blood group))
- COL11A1 (collagen type XI alpha 1 chain)
- IFITM3 (interferon induced transmembrane protein 3)
- KRT19 (keratin 19)
- ARHGAP29 (Rho GTPase activating protein 29)
- AQP9 (aquaporin 9)
- DFFB (DNA fragmentation factor subunit beta)
- EIF5A (eukaryotic translation initiation factor 5A)
- CD93 (CD93 molecule)
- LRRC15 (leucine rich repeat containing 15)
- SCNN1A (sodium channel epithelial 1 subunit alpha)
- ADIRF (adipogenesis regulatory factor)
- TEK (TEK receptor tyrosine kinase)
- MMP9 (matrix metallopeptidase 9)
- EFEMP1 (EGF-like fibulin extracellular matrix protein 1)
- TDO2 (tryptophan 2,3-dioxygenase)
- PDGFRB (platelet derived growth factor receptor beta)
- IGFBP2 (insulin like growth factor binding protein 2)
- SFTPB (surfactant protein B)
- COL10A1 (collagen type X alpha 1 chain)
- RARRES2 (retinoic acid receptor responder 2)
- BGN (biglycan)
- APBB2 (amyloid beta precursor protein binding family B member 2)
- CD9 (CD9 molecule)
- MN1 (MN1 proto-oncogene, transcriptional regulator)
- MT1M (metallothionein 1M)
- ESRP1 (epithelial splicing regulatory protein 1)
- 1060P11.3
- ZFPM2 (zinc finger protein, FOG family member 2)
- EMP1 (epithelial membrane protein 1)
- CLIP3 (CAP-Gly domain containing linker protein 3)
- FN1 (fibronectin 1)
- FMO3 (flavin containing dimethylaniline monoxygenase 3)
- CRP (C-reactive protein)
- CHN2 (chimerin 2)
- CAV1 (caveolin 1)
- DKK3 (dickkopf Wnt signaling pathway inhibitor 3)
- FOLR1 (folate receptor alpha)
- LAPTM5 (lysosomal protein transmembrane 5)
- TMSB15A (thymosin beta 15A)
- CCL20 (C-C motif chemokine ligand 20)
- DHCR24 (24-dehydrocholesterol reductase)
- THBS1 (thrombospondin 1)
- GUCY1B1 (guanylate cyclase 1 soluble subunit beta 1)
- PLS3 (plastin 3)
- COMP (cartilage oligomeric matrix protein)
- SPINK1 (serine peptidase inhibitor Kazal type 1)
- PRELP (proline and arginine rich end leucine rich repeat protein)
- RCAN2 (regulator of calcineurin 2)
- RPS6KA2 (ribosomal protein S6 kinase A2)
- H4C3 (H4 clustered histone 3)
- ANPEP (alanyl aminopeptidase, membrane)
- DPYSL3 (dihydropyrimidinase like 3)
- IER3 (immediate early response 3)
- CFH (complement factor H)
- ADGRF5 (adhesion G protein-coupled receptor F5)
- ORM1 (orosomucoid 1)
- ICAM2 (intercellular adhesion molecule 2)
- PXDN (peroxidasin)
- VCAM1 (vascular cell adhesion molecule 1)
- PCP4 (Purkinje cell protein 4)
- RUBCNL (rubicon like autophagy enhancer)
- EPAS1 (endothelial PAS domain protein 1)
- TMEM176B (transmembrane protein 176B)
- DCN (decorin)
- MT1E (metallothionein 1E)
- AZGP1 (alpha-2-glycoprotein 1, zinc-binding)
- EPCAM (epithelial cell adhesion molecule)
- CLIC5 (CLIC family member 5)
- FILIP1L (filamin A interacting protein 1 like)
- CAV2 (caveolin 2)
- NDRG1 (N-myc downstream regulated 1)
- SCG2 (secretogranin II)
- SULF1 (sulfatase 1)
- COX7A1 (cytochrome c oxidase subunit 7A1)
- ALOX5 (arachidonate 5-lipoxygenase)
- HSD17B6 (hydroxysteroid 17-beta dehydrogenase 6)
- G0S2 (G0/G1 switch 2)
- THY1 (Thy-1 cell surface antigen)
- THBS2 (thrombospondin 2)
- IGFBP5 (insulin like growth factor binding protein 5)
- CXCL2 (C-X-C motif chemokine ligand 2)
- ALCAM (activated leukocyte cell adhesion molecule)
- CD47 (CD47 molecule)
- IFITM2 (interferon induced transmembrane protein 2)

Decreased expression (115):
TSKU, KYNU, VCAN, LARP4B, IER5, WEE1, RRP12, SLC5A3, ASXL2, DEFB1, RPS11, RPP38, PIK3R1, CEBPA, AURKA, CBR3, SETD5, SLC25A37, COIL, SFRP1, MUC5B, NCK1, SPRY2, ATP2A2, JADE2,
PDGFA, CCDC86, SMAD3, MARCKS, CDC42EP4, CHD7, DUSP5, VGLL4, CCL5, FKBP11, INAVA, ABL1, KRT7, MAPK6, WDR6, ARID4B, RBM38, WDR82, DUSP4, FOXO3, GABRP, TCN1, SLC30A1, TSC22D2, SIK1,
CHERP, RAD9A, DYRK1A, KAZN, ZBTB38, SLPI, ENC1, ALDH3A1, SERPINB3, RUNX3, TEX10, UPK1B, SLC7A1, EEIG1, GTPBP4, DKK1, MYLIP, DNAJB1, SPATA2, MAPKAPK5, NOTCH2NLA, NUP62, TFAP2C, HEXIM1, TMEM11,
PTCH1, FASTKD5, GPATCH8, DDX3Y, TNFAIP2, NET1, TACC2, RARRES1, FOSL1, SUV39H1, MSL1, S100P, ADO, CA12, CDC25A, TIPARP, KAT6A, SMAD7, EGFR, BRPF1, DLG5, ZMYND8, CDCA4, BLCAP, RIN2,
SRGN, SACS, GOLGA8A, BAG3, VCPKMT, TESC, PLK2, WIPF2, NRIP1, GRWD1, ZBTB1, CCNF, EXOSC4, CDKN1B, PPIF
